RFXANK
Homo sapiens, CM4AI KOLF21J CRISPRi Gene Perturbation Atlas, Harmonizome

Up-regulated genes (236):
EPHA2, CCL17, ARMCX5-GPRASP2, TAF1L, CELA2A, OR52K2, NUTM2F, MSH6, GSC2, TEKTIP1, NECTIN4, FAM240A, POU3F1, PASD1, CRYBB3, MS4A15, ZPLD1, MPZ, SLC7A6, CFI, MISP, DIRAS2, FGFBP1, MEI1, HTD2,
IL36G, PTK7, PTPRC, PLA1A, PROX2, TMEM231, RECQL4, INHBC, TNFSF14, FAM135B, STAP1, HOATZ, MAP1LC3A, ERICH4, RD3, IL6, ZNF662, IZUMO3, PGAM4, C2orf78, NDUFV1, GOLGA8K, DDT, IZUMO1R, TBXT,
CDKN2A, POU3F3, ITGB7, CAND1, RPL38, CTAG2, ARSF, TMEM88, HMGN2, PRR35, THEMIS, CD3D, GATA1, SLC25A45, WNT2, KMT5B, SLC7A9, PWWP3B, DPEP2, ICAM5, SPACA4, CCR4, MPL, PRSS54, CATSPERT,
PKP3, AJM1, FOLR3, RCN2, DCAF8L2, ACSS1, CXCR6, KCNE2, SACK1F, PC, TTC13, DERPC, BMS1, CYB5D2, TMEM215, ASB11, FGF21, FAM20B, FIMP1, TRHR, EXOC3L4, SIRPB1, VN1R1, KLK7, TYRO3,
KISS1R, TNN, MRPL2, TNRC6B, FBXO44, ITGA8, SEPSECS, P2RY6, CCDC38, ATOH7, CHRNA6, PCDHB6, HPGDS, DUOX2, TRIM14, CSF1R, JUNB, RPS21, RFPL3, GH1, NGB, ELOVL3, ZNF843, OR56A3, PCDH12,
SIX6, PEAK3, SLC35G5, DGAT2L6, RPS2, PATE2, KIAA1191, RAB3GAP1, C11orf86, THEM6, SNAP91, PLGLB2, SFRP1, BOLA2B, LITAFD, GIP, SNRPD1, IMPDH2, NR1D2, C2orf66, LGALS9, AKR1C2, PXT1, PCDHA1, ZMPSTE24,
DSPP, TDO2, TPPP3, HLA-DQA1, PCMT1, CLCA1, ZFTA, PCLAF, CXCL13, ITGAX, RADIL, TNFSF9, PAX9, MYO16, TAS2R13, CLEC1A, C7, SLC46A2, TTR, RETREG2, DAO, SLC36A3, REP15, AWAT1, NOD2,
RBM24, PLVAP, MYH13, NT5DC4, PSMD3, CACNG1, APOD, MSRA, FNDC1, CCDC92, OR1F1, GPAT2, SPINK4, ADRA1B, GTF2A1L, NAV2, FXYD7, DNAL4, GTPBP3, SHISA8, ZCRB1, KCNE1, B3GNT8, JUND, GLG1,
MUC5AC, STARD6, SLC22A25, FIBIN, TMEM31, DRC1, TFAP2A, MCHR1, RGS2, TMC8, ACER1, NPIPB9, SPATS1, CIDEA, ART1, ATP2B3, HTR1B, RPL9, CLASP2, CRISP1, MSRB1, CD1C, LRRN4CL, ALDH8A1, ITIH6,
OR4M2, NTN5, CFAP184, AICDA, CLDN5, MMRN1, LAMP3, GAL3ST2, SPNS1, PCDHGB6, SMIM35
